Organism: Homo sapiens
Source: Harmonizome dataset LINCS L1000 CMAP Signatures of Differentially Expressed Genes for Small Molecules
Set type: small molecule perturbation
Association: gene-small molecule associations by differential expression of gene following small molecule perturbation
Measurement: gene expression by L1000 assay

Increased expression (29):
1060P11.3, CCN2, SOCS2, DLK1, RPS6KA2, PSPH, TFF3, ASCL1, PTPRN2, AKR1C2, TMC5, BASP1, VDAC1, APOD, S100P, SPTSSA, KRT17, AKR1C1, KRT6A, CST6, PHACTR2, EPAS1, OBSL1, PXDN, FABP4,
ALCAM, PROM1, NETO2, MSMB

Decreased expression (31):
- PON3 (paraoxonase 3)
- IL13RA2 (interleukin 13 receptor subunit alpha 2)
- PRKACB (protein kinase cAMP-activated catalytic subunit beta)
- CFD (complement factor D)
- IGLJ3 (immunoglobulin lambda joining 3)
- REXO2 (RNA exonuclease 2)
- RPL27A (ribosomal protein L27a)
- TUBB2B (tubulin beta 2B class IIb)
- LIMCH1 (LIM and calponin homology domains 1)
- TSC22D1 (TSC22 domain family member 1)
- IGKC (immunoglobulin kappa constant)
- IGKV1-5 (immunoglobulin kappa variable 1-5)
- C6orf62 (chromosome 6 open reading frame 62)
- TNFAIP2 (TNF alpha induced protein 2)
- FCGR1BP (Fc gamma receptor Ib, pseudogene)
- IGHD (immunoglobulin heavy constant delta)
- BPHL (biphenyl hydrolase like)
- LTBP3 (latent transforming growth factor beta binding protein 3)
- CXCL11 (C-X-C motif chemokine ligand 11)
- CTTN (cortactin)
- TPD52 (tumor protein D52)
- HOXB6 (homeobox B6)
- UCHL1 (ubiquitin C-terminal hydrolase L1)
- DNM1L (dynamin 1L)
- CXCL10 (C-X-C motif chemokine ligand 10)
- RHOBTB3 (Rho related BTB domain containing 3)
- CDC42SE1 (CDC42 small effector 1)
- EIF4B (eukaryotic translation initiation factor 4B)
- IL32 (interleukin 32)
- RPL38 (ribosomal protein L38)
- AURKB (aurora kinase B)

Set: BRD-K87904882_chelerythrine chloride_HCC515_24_h_0.04_um
